Gene list: LJP006 HA1E 24H-radicicol-1.11
Species: Homo sapiens
Database: Enrichr library LINCS L1000 Chem Pert
Set type: genes differentially expressed after treatment with a drug or compound
Resource: https://clue.io/

Up-regulated or higher (88):
LRRC1, CYP26B1, LPIN2, SPR, TBC1D8, LETMD1, NEBL, AURKA, CDK19, HECA, GOLGB1, FCGBP, DNAJB6, WFS1, ALAS1, CEACAM1, KCNJ2, WFDC1, GLUL, HSPH1, HSD17B11, HEBP1, HSPA8, SLC2A10, BCAS1,
PTK2B, TFRC, LAMP3, FXR1, HSPA1A, GPC1, ASTN2, FRMD4B, SHTN1, MANSC1, GDPD5, CASP7, ASCL1, GRAMD1C, TRIM2, TCIM, DNAJC12, PIK3R3, KLF5, SLC38A2, NISCH, PAK4, CHST1, MTUS1, CDH3,
SEL1L3, MAOA, EFCAB14, CGA, MAP2K6, FGFR2, YKT6, MAP7, HSPD1, FCGRT, TWF1, PROM1, MYO6, NRN1, NTRK2, RETREG1, SPP1, KIZ, PRKD2, LTF, DDIT4, TSPAN13, TSPYL5, PTPRN2, DPP4,
SPINT2, WSB1, ATF5, ASS1, PBX1, SCARB2, LAPTM5, SLPI, RARRES1, SLC39A8, NPY1R, TARP, CCDC28A

Down-regulated or lower (158):
SRPX, CFLAR, AXL, MMP2, EGR1, CILP, LGALS3, SNAI2, ALDH1A3, LIF, KLF7, SRM, CCL2, CD9, COMP, THBS1, FBN1, ARHGEF40, VEGFC, IGL, AKR1C3, MFAP5, SERPINE1, EIF5, AK4,
LRRC15, LSS, IL32, C7, DACT1, COPS7A, COL14A1, QPCT, TIMM8B, TPM1, JPT1, SPATS2L, PHLDA1, NEFL, TUBB6, SEMA3C, BHLHE40, MAFB, CD44, PLAU, RAP2B, CRISPLD2, C1QTNF3, PLAT, COL1A1,
PRSS2, FAP, MEIS1, AKAP12, MT1X, ELK3, ITGBL1, EGR3, HOXA10, IGHM, BOP1, TAX1BP3, ANPEP, SPON2, MTSS1, CXCL12, CPA3, PDGFC, TNFAIP8, PEG10, CREB1, TRBC1, CFD, ODC1, COL6A1,
GGH, IGFBP3, INHBA, TMEM158, LOX, LIPA, IGKC, DPYSL3, RRS1, GRB10, ADAM12, LMCD1, MFAP4, SPOCK1, LRRC17, TSPAN7, CLEC7A, POLD4, ALOX5, COL6A2, JAG1, SLC16A1, CYTH1, PCK2, VDAC1,
NREP, TLE1, F13A1, CYP1A1, TIMP3, COL5A1, HMOX1, IGF1, LMO4, MOK, MYC, GATA6, PNMA1, FN1, FXYD2, ATP6V1D, SERPINB2, ADGRG1, RPIA, MAP1B, AMIGO2, AMDHD2, FABP5, TPSAB1, HIF1A,
EPHB2, THY1, FOSL1, EFNB2, KLF2, C3, CYP1B1, PMEPA1, CDH2, SERPINE2, POSTN, LOXL1, VCAM1, RIOX2, ACLY, VCAN, TUBB2A, INSIG1, ALB, TNC, THBS2, WT1, IER3, EMP1, AFP,
ADAMTS1, SQLE, CKAP4, ASPN, GFPT2, CLEC2B, ITGAV, PDGFRA
